# CRCGN017_MCF10A.WT.HP_24H:F19

Organism: Homo sapiens
Source: Harmonizome dataset Carcinogenome Chemical Perturbation Carcinogenicity Signatures
Set type: small molecule perturbation
Association: gene-small molecule perturbation associations by differential expression of gene following small molecule perturbation
Measurement: gene expression by L1000 assay

o,o-diethyl o-(4-nitrophenyl) thiophosphate 101.97 um perturbation at 24 h in MCF10A.WT.HP (Carcinogenome)

Increased expression (10):
PTGS2, ADGRE5, IDE, AGR2, INPP4B, KDM5D, DDX3Y, EIF1AY, TIPARP, MTX1

Decreased expression (19):
NPDC1, HSPA8, PCCB, NT5DC2, SGK1, ZRSR2, DNAJA3, SMC1A, KDM5C, KDM6A, WASHC4, ETS1, LMBR1L, ZNF276, NKX2-2, PUDP, TRANK1, UPK3B, PTPRR
